Organism: Mus musculus
Source: Enrichr library RNAseq Automatic GEO Signatures Mouse
Set type: genes differentially expressed between conditions of a GEO RNA-seq study

Up-regulated or higher (250):
1700063K16Rik 4921513D11RIK Abca3 Acsl3 Adgrg7 Ahnak Amd1 Angptl2 Aoc1 Aplp2 Arhgap11a Arhgap32 Arhgef28 Ark2c Armc3 Arpc5l Arrdc4 Asgr2 Atp6v0e2 Atp6v1c2 Atpsckmt Bank1 BC051019 Bcat2 Bglap2
Bmpr1a Brd8 Cacna2d3 Cacnb2 Calm1 Camk1 Ccdc201 Ccdc40 Ccdc62 Ccne2 Ccnh Cdo1 Ceacam2 Cep57 Chst7 Churc1 Cks2 Cldn6 Cldn9 Colq Commd7 Cript Cstb Cyp2j12 Dab1
Dbt Ddit3 Defb4 Dennd5b Dhrs7l Dnah12 Dnaja1 Dnajb14 Dnajc2 Dnmt3a Dppa5a Dtna Efna1 Egfr Eif1ad13 Eif1ad6 Elf1 Elovl6 Epb41l4b Ephb1 Fam171b Fgf9 Fmn1 Ftl1 Gabra5
Gabrq Galnt6 Gbp9 Glrx Gm11736 Gm11909 Gm13058 Gm15091 Gm15127 GM20678 Gm21244 Gm27001 Gm29666 Gm29797 Gm5251 Gm5401 Gm8104 Gm8203 Gmeb1 Grid2 Gtf2e2 H2-K1 H2-T23 H2-T7 H2az1
Hes1 Hnmt Hsp90ab1 Hsp90b1 Hspa8 Hyal6 Ifi213 Ighg1 Igkv4-74 Il2ra Inpp4b Ints6 Ipo7 Jtb Kctd3 Kdm1b Kera Kif5c Klhl5 Krit1 Krt32 Krt36 Krt73 Lama4 Lect2
Lmf1 Lztr1 Mad2l1bp Magt1 Manba Map4 Map4k1 Mapk4 Mcf2 Mfhas1 Mfsd1 Miso1 Mpv17l Mrpl13 Ms4a6d Mtfr1 Myl4 Nasp Nat8f4 Ndufs8 Nebl Nell2 Nlrc3 Nlrp9b Npm1
Nrxn1 Nt5c3 Odc1 Olah Or13p8 Or5b114 Or6k2 Pcdh9 Pcolce2 Phyh Pip4p2 Pola2 Ppil6 Ppip5k1 Ppm1e Ppp3ca Prdm1 Prkn Prlr Prr23a2 Ptgds Ptn Ptpn22 Rab33b Ralgapb
Ran Rex2 Rmdn2 Robo1 Rora RP24-96C7.1 Rpn2 Rtn4 Rxfp2 Scn9a Serpinb3a Set Sirt1 Skil Slamf7 Slc12a2 Slc22a3 Slc6a14 Sncaip Snf8 Speer4a1 Speer4b St13 Stard4 Stk39
Suclg1 Sycp3 Syt1 Tac2 Tardbp Tars3 Tcaf1 Tcerg1l Tcfl5 Tcstv1a Tcstv1b Tcstv3 Tdpoz1 Teddm1b Tex19.1 Tgfbr3 Thbs4 Thrb Tmed5 Tmem135 Tmem269 Tnfrsf19 Tnfsf13b Tnrc6c Topbp1
Topors Tpp2 Trim40 Trpc7 Ttc21b Tusc3 Ube2q2 Uchl5 Ugp2 Unc13d Usp13 Ust Vamp3 Washc4 Wdr27 Zan Zbtb2 Zbtb25 Zdhhc15 Zfp600 Zfp940 Zfp992 Zfp994 Zmynd8 Zrsr2-ps1

Down-regulated or lower (250):
2310033P09Rik, 2310061I04Rik, 3110009E18Rik, Agtpbp1, AI987944, Anln, Arhgap26, Arhgef39, Arid5b, Arl4d, Atp2c1, Atxn1, Baiap2l1, Bbs4, Bcl2l10, Bet1, Bhlhe41, Bmp15, Bmpr2, Btg4, C330018D20Rik, C87499, C87977, Capza1, Ccdc18,
Ccdc90b, Cd160, Cd164l2, Cd55, Cdc23, Cdc42se1, Celf2, Cep57l1, CH25-588N10.2, Cklf, Clvs2, Cnot7, Cth, Cuta, Cyb5b, Cyp2c69, D6Ertd527e, Dbi, Dcbld2, Degs1l, Dennd11, Dhrs7, Dnajb4, Dppa3, Drc11,
Ednrb, Eny2, Epha3, Erg28, Exosc8, Fam13c, Fam241b, Fbxl17, Fbxw19, Fbxw21, Fbxw23, Fmc1, Foxo3, Fsd1l, Ggct, Gid4, Glmn, GM11237, Gm12543, Gm15476, Gm15501, Gm8801, Gmnn, Gnb4, Gnpnat1,
Golm1, Golph3l, Gpn2, Gpt2, Gtf2a1, Gtf2h3, Gtpbp10, H1f8, H2ac1, H2bc11, H2bc4, Hirip3, Hmces, Hmgxb4, Hormad1, Hspbap1, Hypk, Ifitm3, Igsf11, Itga9, Itpr2, Jag1, Khdc1b, Khsrp, Kif23,
Lcp2, Litaf, Llgl1, Lrrtm2, Magohb, Mat2b, Pcm1, Med31, Meikin, Meis2, Mgst3, Mkln1, Mllt11, Mphosph6, Mrpl53, Mrps14, Msantd5f8, mt-Atp6, mt-Atp8, mt-Cytb, mt-Nd2, mt-Nd4, mt-Nd4l, mt-Nd5, Myef2,
Nav3, Nemf, Nexn, Nfe2l2, Nfxl1, Ninj1, Nipsnap2, Nit2, Nlrp4a, Nlrp4f, Nlrp9c, Nup54, Obox5, Omt2a, Omt2b, Oog3, Oosp1, Oosp3, Or10ad1c, Ormdl1, Pabpn1l, Paip1, Pcgf1, Pdcd7, Pde3b,
Pecam1, Pfdn4, Pkd2l2, Pla2g12b, Pla2g4c, Pls1, Pms1, Pole4, Polr2d, Ppip5k2, Prelid3b, Prkar2a, Prr32, Prrg1, Pstpip2, Pus1, Rbm12b2, Rbm26, Rbm44, Rbx1, Rdh12, Rdx, Repin1, Rfpl4, Rgs17,
Rimklb, Rin3, Rnf20, RP23-323L3.7, Rpp21, Rps15a, S100a14, Scoc, Scpep1, Sdcbp, Selp, Septin14, Serf2, Sestd1, Sfr1, Sft2d1, Sh3rf1, Slc12a6, Slc24a5, Slc4a10, Smim11, Sms, Sms-ps, Smu1, Snrnp27,
Snrpb2, Spcs2, Spin1, Spsb3, Srgn, Srp14, Srrm2, Srsf19, Stbd1, Strn, Tcl1, Tcl1b1, Tcl1b2, Tcl1b4, Tcl1b5, Tesc, Th, Tmem128, Tmem230, Tmem41b, Tmem74, Tnfaip8, Top2b, Tram1, Trappc2,
Trib2, Trp53inp1, Tspan5, Tspyl1, Tuba3b, Ube2h, Ube2k, Ube2q2l, Ugcg, Umodl1, Unc13c, Vamp4, Vta1, Wdr36, Wfdc15b, Yipf4, Zbed3, Zbtb46, Zc3h8, Zc3hav1, Zcchc10, Zcchc17, Zcchc8, Zfp961, Zup1

Set: Hira-Ko Mii Oocytes Gdf9-Cre GSE66931 1
Study: GSE66931
